# halcinonide

Organism: Homo sapiens
Source: DSigDB
Evidence: expression signature from Connectivity Map microarrays

Down in HL60 cells (2):
- CCL2 (C-C motif chemokine ligand 2)
- ENPP2 (ectonucleotide pyrophosphatase/phosphodiesterase 2)

Up in HL60 cells (27):
DUSP1, TMOD1, ZBTB16, TPST1, CCL20, FLT3, IL1R2, SAMSN1, CPD, SDC2, FKBP5, FPR1, ADORA3, OLAH, MAFB, CD163, UPP1, AREG, ACSL1, TMT1A, RHOH, PER1, KLF9, FAM13A, MT2A,
THBS1, TSC22D3

Up in MCF7 cells (1):
HMGCS1

Down in PC3 cells (5):
- PLAU (plasminogen activator, urokinase)
- PTHLH (parathyroid hormone like hormone)
- FZD8 (frizzled class receptor 8)
- IL1B (interleukin 1 beta)
- CXCL8 (C-X-C motif chemokine ligand 8)

Up in PC3 cells (5):
- DUSP1 (dual specificity phosphatase 1)
- SCNN1A (sodium channel epithelial 1 subunit alpha)
- NNMT (nicotinamide N-methyltransferase)
- PER1 (period circadian regulator 1)
- EFNB2 (ephrin B2)
